Organism: Homo sapiens
Source: Enrichr library LINCS L1000 Chem Pert
Set type: genes differentially expressed after treatment with a drug or compound
Resource: https://clue.io/

Up-regulated or higher (111):
CCND3, COPS7A, C11orf71, KSR1, MTERF3, MNAT1, ANK2, BSPRY, CYP2R1, ICAM3, DPYD, ISYNA1, NRF1, FN1, ADCY2, CTBP2, ATP11A, NPM3, SNCA, SLC25A4, APOBEC3A, NTRK2, LOX, WASHC3, ITGB1,
ZNF586, CYP1A2, WWOX, CENPI, EMC7, TCERG1, KAT7, ARFRP1, JPT2, FUT9, XPO7, PRY, BAP1, RNH1, SLC5A6, GABRA3, HSP90B1, FUS, AVEN, AKAP8, ARHGAP12, AP2S1, RENBP, BTNL2, PDE6G,
RITA1, CCDC59, CDHR1, INF2, TRIM13, IFNA14, NREP, TBC1D1, CCL25, OR10J1, XK, HEMK1, DEFB1, LILRB3, ISG20L2, BTD, TMEM97, ADAM10, HHEX, CEP72, RHOA, C2CD5, IFNA2, DND1, PHGDH,
UBE2C, ASRGL1, GLUL, DICER1, NPM1, UBQLN2, HNF4G, FAM234B, CCND1, AKAP8L, CLDN7, PTK2B, ASB4, MAIP1, ITGB3, ADH5, LCN2, ERLIN1, ANP32A, UBE3B, ADAMTS7, KIF5C, CLCNKB, RETSAT, TAF4,
HSD17B11, MELK, IER3IP1, KRT34, PRCP, ACO2, BCKDK, CD40, PSMC6, AURKA, ZC3H7B

Down-regulated or lower (77):
AGPAT1, COCH, ADGRE5, ARID5B, EAF2, ZSCAN12, CPNE3, ZNRF4, LMX1B, NOSIP, ATP5MG, ZNF93, ZYX, DCP1A, ZRSR2, ASB1, CCDC40, DYRK1B, ANK2, GCLC, ERLIN2, TBC1D31, CCL5, COPS7B, STAT5B,
LINC01565, CDC14B, SHB, ZNF839, RAC2, RPN1, ZNF84, CLSTN1, BBS4, RAE1, CTNNA1, EYA2, JMJD6, ITCH, DNAJB1, BLOC1S1, COPZ1, CNOT6, IFT122, ETF1, LPGAT1, MTCL1, ADCY9, COMT, CEBPD,
HLA-DRA, DAXX, TNFRSF4, COPB2, ASMT, KDSR, HESX1, FDFT1, SYNRG, FKBP4, KCNQ3, EIF1, ZSCAN16, DLK1, CDC42BPA, ZNHIT1, GNAT1, BLNK, CHIC2, BMP8B, CMPK1, CCDC33, APMAP, CASP3, ERLIN1,
ZZEF1, ZP2

Set: CPC006 NCIH2073 6H-chemistry 2804-10.0
